Organism: Homo sapiens
Source: Harmonizome dataset LINCS L1000 CMAP Signatures of Differentially Expressed Genes for Small Molecules
Set type: small molecule perturbation
Association: gene-small molecule associations by differential expression of gene following small molecule perturbation
Measurement: gene expression by L1000 assay

Increased expression (2):
- HLF (HLF transcription factor, PAR bZIP family member)
- IL17RB (interleukin 17 receptor B)

Decreased expression (6):
LTF, PIK3C2B, RGS2, MLLT11, PRG2, CDH1

Gene list: BRD-K57169635_dacomitinib_A549_24_h_0.04_um
